GRIN3B
Homo sapiens, Harmonizome dataset LINCS L1000 CMAP CRISPR Knockout Consensus Signatures

glutamate receptor, ionotropic, N-methyl-D-aspartate 3B.  (NCBI Entrez Gene Database, 116444)

Link: https://ncbi.nlm.nih.gov/gene/116444
Set type: gene perturbation
Association: gene-gene associations by differential expression of gene A following perturbation of gene B
Measurement: gene expression by L1000 assay

Increased expression (249):
MAGEA3, GNAS, MSLN, BCHE, PDLIM2, AQP3, KRT19, CD9, NNMT, SCRG1, RFTN1, MAGEA12, RAMP1, DHRS2, HOPX, RNPS1, IL13RA2, AMIGO2, MLF1, NUSAP1, HMOX1, TMEM45A, SRPX, PITX3, KRT14,
TMEM158, FOLR1, LY6E, TACSTD2, LAPTM4B, WASF1, HGSNAT, LAMC1, SPON2, TPST1, BGN, MAGED1, FABP7, MMP16, KRAS, FBLN5, TSPYL5, CCNA2, IL6R, MB, KRT18, DNAJC12, PRUNE2, TXNDC9, TAX1BP3,
ACP5, HPGD, PDGFRL, RGS16, ATP5F1E, COL6A2, FPGS, AREG, ARHGDIB, TSPAN4, PENK, CD81, MEF2C, TM4SF1, RNASE1, DPYSL2, YTHDF1, ECM1, LIMCH1, LGALS13, BAX, TNFRSF1A, EFNA1, CTSZ, GUCY1A1,
CEBPA, FCN3, TBL1X, ACOT9, UBE2S, LAPTM5, BCAT2, WWP2, IGFBP1, PKIA, SEPTIN9, KLK3, ADGRG6, MXRA7, LOC283683, TMEM100, ARPC1B, FKBP10, CYP4B1, RGS4, LAMP1, ENG, SYNM, MARCKSL1, MAGEA1,
SEMA5A, PPDPF, NKX3-1, LCP1, ERP29, CRIP1, MAOA, PEG10, SC5D, NXN, COL6A1, H2AX, CD99, SUSD5, SLN, TGFB1I1, S100A4, ZBTB10, TAF15, CANT1, ODC1, SHCBP1, CHI3L2, CPM, CDC42,
MMRN1, SLC43A3, GPR17, ZNF544, TYRP1, ZFP36L1, LAT2, DNM1L, PXDC1, MYBPC1, TNNC1, CDC20, ZBTB16, TMEM255A, MAP9, ARHGAP6, BCAP31, PLAT, ZSCAN18, NLGN1, PODXL, PDGFC, SF3A2, SCG5, MFHAS1,
UPP1, PAPSS2, SOAT1, RAPSN, LBH, KRT10, DCT, AIMP2, GATAD2A, WT1, METRN, HAMP, GPX7, TNFRSF10B, COL11A1, THBS2, SH3BGRL3, ELF4, ARMCX6, NEK2, IFI6, NENF, LRRC17, HNRNPA0, NSL1,
VAMP8, GATA6, ICAM2, FABP6, CTSD, EFNB2, NXT2, SGCE, WASL, NPC1, RELB, PHTF2, SLC20A1, IGFBP2, JUND, SLC50A1, POMZP3, ISLR, SLITRK3, NETO2, PPP1R13B, GPX1, PNMA2, TIPRL, KRT13,
ERG, SFXN3, DUSP7, P4HA1, AEBP1, SNRPB, CCNB2, BANP, ASPN, APMAP, ARL6IP1, IL1RAP, P3H4, PSMA4, SORBS3, IGFBP4, PTPRE, BRINP3, TIMP1, SPIB, EIF4A1, ALOX5AP, GLS, CMTM6, TNFAIP3,
CNOT7, ALDH1A2, RYR1, FCN2, PFN1, GPSM2, PIK3CD, SF3B4, MYL12B, ADAT1, CLDN5, ESM1, CLDN3, NRGN, PRELP, SLC1A1, PPP1R3C, SPINK2, SIKE1, TLCD3A, YWHAB, CREM, SAMD4A, TNNI2

Decreased expression (249):
AKR1C3, CA2, MMP12, AKR1C1, AKR1C2, ADAM28, CXCL10, SNAP25, AKR1B10, KYNU, ADM, IDO1, CXCL9, SERPINB1, IGFBP5, WNT5A, COL15A1, SERPINA1, MDFIC, VSNL1, TNFSF10, CDCA4, ENPP2, GPATCH8, CXCL11,
DNAJC6, PAK1, ACKR3, DHDDS, IFITM1, IVNS1ABP, PNN, DST, GZMA, EPHB2, ZNF589, ERAP2, SHTN1, TADA2A, TOX3, PTGER3, CALML3, GRB7, GJA1, NTS, PDZD8, PTPRN2, OPHN1, CAV2, ELP1,
CADPS2, MZB1, SIRT3, GZMB, ZIC1, SELENOP, HLA-DOB, POSTN, CREB3L2, SYT1, BEX1, PCK1, DAXX, RIDA, SLAMF7, PNISR, ALDH1A1, SULT1C2, NCK1, SORBS1, CITED2, CTSG, CLC, BASP1, MNDA,
STC1, CST1, CHP1, IPO7, IL2RG, DMTF1, H2AC6, CST7, WARS1, PLOD2, FGF13, ANO10, GNAQ, CA12, DHRS9, FGL2, HPRT1, MNAT1, AUH, PLS1, CSF2RB, CHST2, KRT81, GLUL, GSE1,
PLEK, DEFB4A, TUBA4A, GPX2, TSPAN7, EPB41L3, RB1, NID2, TPD52L1, TUBB2A, PER3, NQO2, CA9, EIF4B, AKT1, TFDP2, OLFM1, SEC14L1, LCP2, CD8A, RALB, WEE1, KMT2A, PRG2, ME2,
PILRB, EHBP1, UCHL1, MECOM, DMXL2, TNC, GBP1, TARBP1, ARTN, HP, NQO1, ALDH2, GZMH, HSP90B2P, H1-2, ACOT7, EAF2, CANX, PSMB9, ACO2, KLHL3, GPI, RSRP1, FYB1, BIN2,
RPS6KA5, RPL10, PTCH1, CRISP3, AKAP9, RARRES1, PBX3, OGA, NVL, PIEZO2, KIF1B, C14orf132, CDA, SERPINA3, CEACAM1, SEMA3A, SUCLA2, FHOD3, SEPTIN8, ALDH1A3, JCHAIN, PHIP, LGALS2, VAMP1, HCP5,
STMN2, MINDY1, TMT1A, MPHOSPH8, HOXB2, TRIB2, CRYBG3, MAP2K6, CALML4, F3, RTN1, EFHD1, GALNT12, CNTN1, S100A9, CXCL13, COL4A5, NKTR, KCNJ15, RASA4, CALB2, NHERF1, MCM2, DEFB1, AK4,
AGAP1, DNAJB9, ACSF2, TLK1, PALMD, CLIP1, CIDEC, TPBG, KRT6A, DBP, HACD3, BLNK, INA, DHRS3, MPP1, CCL8, AOC1, CCNL2, SERPINB3, GCLC, SATB2, PPT2, HERC1, OGT, RGCC,
GLI3, MYO1B, CDK14, GSDMB, CAB39, VNN1, PIP4K2B, SLC25A28, CADM1, HPX, PAX6, IL15RA, KIAA0513, TMC5, CTNNA1, NME4, DYNC1H1, SEL1L, LANCL1, PTPN7, OCRL, SIX1, RTN2, AMT
